Set: CPC009 HCC515 6H-BRD-K18726304-10.0
Species: Homo sapiens
Database: Enrichr library LINCS L1000 Chem Pert
Set type: genes differentially expressed after treatment with a drug or compound
Resource: https://clue.io/

Up-regulated or higher (27):
HHLA1, ADGRB1, HSPH1, PPP2R5A, ANGPT2, BBS4, CASP6, SQOR, ZMIZ1, DYRK1B, BUB1, CRB1, CACTIN, KLHL21, ACVR1, ARL3, CD44, C2orf72, ATF4, CA4, ACTN4, FAM13A, PHGDH, AASS, MELK,
REX1BD, BAHD1

Down-regulated or lower (67):
ACTL7A AFF1 AKAP13 ALDOA AOX1 APMAP ARHGAP28 ATXN2L BCAT2 BTF3P11 CACNA1I CAPN10 CARMIL1 CARTPT CASP1 CDC14B CLEC1B CLN8 CMAS COPS7B CORO1A CREBL2 DCAF6 DDB1 DLEC1
DTX2 EDA EDA2R ENPP1 FAM120A FBXO11 FRZB GMDS HLA-DRA HMOX1 HNRNPH3 HUNK IFNAR1 IPO7 ITM2B KIF14 KIF18B KIR3DL1 LINC03124 MTCL1 NENF NPAS1 NQO2 NR0B1 NR0B2
NR3C1 OR10J1 PLPBP PPP1R14B PPP2R5D RGS10 RPAIN SLC27A3 TMEM230 WASHC4 XBP1 ZNF783 ZNF787 ZNF79 ZNHIT2 ZNHIT3 ZNHIT6
